Organism: Mus musculus
Source: Enrichr library RNAseq Automatic GEO Signatures Mouse
Set type: genes differentially expressed between conditions of a GEO RNA-seq study

Up-regulated or higher (250):
Adamtsl5, AC149090.1, Pabpn1, Ddx55, Mterf4, Plgrkt, S100a4, Preb, Haghl, Tnni3, Rpl14-ps1, Slc6a12, Adamts10, Gigyf1, Tspoap1, Dpysl2, Sat1, Sgk1, Ppox, Gm20605, Saa3, Hnrnph1, Zc3h7a, Atp6v0b, Tmem181a,
Il2rg, Ssr1, Ifi27, Clk4, Lilrb4b, Atp6v0a1, Gdi1, Lilrb4a, Gsdmd, Vamp2, Sap25, Cnbd2, Card9, Prr13, Selenos, Pwwp3a, Sec11c, Gga3, Tpcn2, Aopep, Ctsb, H2-D1, Entr1, Atf4, Eif4a2,
Bcl2a1d, Eno3, Stx4a, Ppcdc, Fhod1, Dnmt3a, Ube2v1, Spint1, Pnkd, Abcc5, BC037034, Tagap1, Gm11427, Pde1b, GM10800, Iffo1, P2rx5, Cd63, Ubp1, Itga5, Mettl17, Ccl5, Lrpap1, Gm17538, Cyba,
Maz, Wfdc17, Acod1, Gm42715, Srsf6, Adam11, Soat1, Clec9a, Erdr1x, Arl5c, Ccdc9, Mfge8, Lat2, Cyb5r1, Srrt, Appl2, Ctsk, Il1b, Fnbp4, Atp6ap1, Slc8b1, Luc7l2, Pan2, Crtc2, Mbd6,
Rbm39, Rps6kb2, U2af1l4, Dpep3, Slc25a3, Anpep, Nlgn2, Fcer1g, Slc49a3, Gm6158, Flcn, Apoc2, Luc7l, Hmg20b, Atp1b3, Stxbp2, Bhlhe41, Anxa2r1, Rab24, Lars2, Gmppa, Znrf1, Lrrc45, Hsp90b1, Ccnl2,
Rgl2, Gm20716, Cd40, Cdk9, Dtx3, Pim1, Pdia6, Fkbp2, Cstb, Ppp2r3d, Dvl1, 2410002F23Rik, Pkdcc, Pdgfa, Hyi, Ddx39b, Gadd45g, Grip2, Arhgef1, Grn, Skic2, Npas4, Sf3b1, Fscn1, S100a1,
Jtb, Ccnl1, Fam193b, Dhrs11, Tmem87b, Npy, Amz1, Snrnp70, Mmp12, Cdk11b, Nxf1, Coxfa4l3, Apol7c, Spp1, Manf, Cdk10, Paxbp1, Ogt, Htra2, Cdk16, Adam15, Ms4a7, Gm6311, Ctss, Rasa4,
Ctsz, Mtrnr2l7, Degs2, Als2cl, Stk11ip, Tcirg1, 4833420G17Rik, Spns1, Kctd14, Metrnl, Gramd1a, Cep85, Clasrp, Miga1, GM10718, H2-K1, Tpra1, Il11ra1, Hnrnpdl, Pcyt2, Zranb3, Slc39a7, Srsf2, Plau, Chd9,
Arglu1, Sema4a, Rsrp1, Tlr2, Pdpn, Dpp7, Samd1, Clk2, H2-Q7, Clec4d, GM15662, GM10801, Psap, Fus, Syvn1, Slc35b1, Nfkbid, Csf2ra, Zfp692, Cdipt, Arrdc1, GM28048, Edem2, TAZ, Ampd2,
Mdm4, Kmt5c, Gtpbp2, Adcy6, Gripap1, Leng8, Mcoln1, Sirt7, Emc1, Cyp51, Wsb1, Mrgbp, Tspyl2, Ppp1r12c, Mx1, Gpnmb, Rnf128, Wdr91, Srsf11, Ccl22, Slc3a2, Ctsl, Phka2, Ahsa2, Chkb

Down-regulated or lower (250):
9930111J21Rik1, 9930111J21Rik2, Abca1, Abca13, Adcy9, Adgrg6, Adnp, AI607873, Akap13, Akap9, Alox15, Ankrd11, Ankrd17, Antxr2, Ap3b1, Apoe, Arap2, Arg1, Arhgap31, Art2a, Atp6-ps, Atp7a, Atrnl1, Birc6, Bltp1,
Bod1l, Camp, Card11, Cat, Ccr3, Cd300ld, Cd300ld3, Cenpf, Cep170, Chst11, Ciita, Ckap5, Clec7a, Cnot1, Col1a1, Col3a1, Col4a1, Col5a2, Col6a1, Col6a2, Col6a3, Cpt1a, Csrp2, Cxcr2, Cybb,
Ddx3x, Ddx6, Dennd4c, Dmxl1, Dnajc13, Dock10, Dock2, Dock8, Dop1a, Dst, Dync1h1, Eef2, Egr1, Eif4a-ps4, Eml6, Entpd1, Ep300, Exoc4, F5, Fam177a2, Fgd4, Fn1, Fos, Fosb, Fyco1,
Gfod1, Glg1, Gm10052, Gm10241, Gm10359, Gm12671, Gm13340, GM14548, Gm15725, Gm20431, Gm2223, Gm26992, Gm43064, Gm45234, Gm5431, Gm7367, Gvin2, Gvin3, Gvin4, H2-Eb2, Hacd4, Heatr5a, Hectd1, Hectd4, Helz,
Herc1, Herc2, Hipk1, Hipk2, Hivep1, Huwe1, Ifi27l2a, Igfbp3, Ighg1, Igsf6, Il12b, Iqgap1, Itga4, Itgam, Itpr2, Itsn2, Kat6a, Kif13b, Kif16b, Kif1b, Klhl24, Kmt2c, Kmt2e, Lcn2, Lcor,
Lnpep, Lpp, Lrp1, Ltf, Ly6g, Lyst, Macf1, Mbnl1, Mdn1, Med13, Med13l, Mki67, Mmp8, Mmp9, Mrtfb, mt-Atp6, mt-Atp8, mt-Co1, mt-Co3, mt-Cytb, mt-Nd4, mt-Nd4l, mt-Nd5, mt-Nd6, Mtcl2,
Mtor, Mycbp2, Myh9, Myof, Naip2, Ncoa1, Ncor1, Ncor2, Ndst1, Ngp, Nhsl2, Niban1, Nin, Nipbl, Notch2, Ear2, Nrp1, Oprd1, Pdpr, Peak1, Pggt1b, Pglyrp1, Phf24, Pik3ap1, Pik3cg,
Pik3r1, Pltp, Prdm2, Pkd1, Prpf8, Prrc2b, Prrc2c, Pstpip2, Pygl, Rab7b, Rassf8, Retnlg, Rflnb, Rassf4, Rnf144b, Rnf150, Rnf213, Rps7, Rreb1, S100a8, S100a9, Sbf2, Cd36, Scube1, Sell,
Serpinb6b, Siglec1, Slc8a1, Slfn10, Slfn5, Slfn9, Smcr8, Snrnp200, Sorl1, Sort1, Sparc, Spata31d1b, Spen, Spib, Sptan1, Sptbn1, Srcap, Ssh2, Stk10, Ston2, Sulf2, Svil, Tgm2, Thbs1, Tlr13,
Tlr8, Tmem72, Tnrc6b, Trf, Trim14, Ubr3, Ubr4, Usf3, Usp34, Usp9x, Utrn, Vcl, Vim, Vps13b, Vps13c, Vps13d, Wdfy2, Wdfy3, Wdfy4, Xylt1, Zeb2, Zfp366, Zfp644, Zfp871, Zmiz1

Gene set: Exposed Antigen Delivery Systems GSE60231 2
Study: GSE60231
